Set: LY-294002-1227
Species: Homo sapiens
Database: Enrichr library Old CMAP
Set type: genes differentially expressed after treatment with a drug or compound
Resource: http://www.broadinstitute.org/cmap/

Up-regulated or higher (100):
ACVR2B, AKAP12, ALDH3B1, ATXN3, B3GALT4, BCL6, BMAL1, BTBD7, C1orf54, C5, CASP1, CCDC71, CCN3, CCNG2, CDK10, CELSR2, CSNK1G2, CST4, CYBRD1, DNAI4, DNAL4, EFNB3, ENTPD5, FBLN1, FGFR1,
FKBP8, GAREM1, GK, GRB7, GRK6, H1-10, HPS4, IFNA17, IFT27, IFT38, IL33, IRAK4, ITGA2, KANSL1L, KLHL24, KLHL36, KRT17, LAMP5, LOC91316, LRFN3, MACF1, MAPKAPK2, MBD2, MCM3AP, MT1F,
MT1H, MT1X, MTNAP1, MYOC, N4BP2L1, NAA80, NCOA2, NKTR, NMT2, NNMT, PACS1, PAIP2B, PARP3, PBXIP1, PDE10A, PHF3, PRKAR1B, PRKCA, PTAFR, PTGES, PTPN18, RALGDS, RPS3A, SCN1B, SERHL2,
SGSH, SHPK, SIX1, SPN, SPTB, SRD5A1, STAG3L4, STON1, STX5, SULT1B1, TCF7L2, TEX15, TIGD6, TLE4, TM4SF1, TMEM63A, TNFSF15, TRA2A, VAMP2, VCL, YIPF4, ZFP30, ZNF224, ZNF287, ZNF37BP

Down-regulated or lower (100):
MPP1, ZNF669, OXTR, RHOBTB1, IL7R, EDN1, RGS20, RAMP1, HOXA1, EEF1AKMT3, BDNF, EHD3, PDLIM2, SLC1A3, COPS7B, NDE1, HYAL3, DOCK1, PPAN, SLC10A3, SLC39A7, AK3L1, BBS7, NID2, NOC4L,
DDIT4, TIPIN, CCDC86, DMTN, AEN, GBX2, HOXC10, HILPDA, WDR3, DDX10, SYNPO, IL32, YRDC, DNAJB1, HSPA1A, DHRS9, SPEG, TRAIP, ZNF10, SPHK1, KBTBD11, LMCD1, CYP1A1, ZNF552, DENND4B,
B3GNT3, CAPN5, NOCT, MOCS3, ZNF408, CRYBB2P1, SLC25A32, CCRL2, SLC25A22, MAK16, THOP1, ZNF254, TAF15, ARPC5L, SCAP, PEX26, TTC27, NFKBIE, NPM3, POMT2, ADAMTS3, SOWAHC, TYW2, MAPK3, BIRC3,
PCBP4, XPNPEP3, SH2D2A, FAM169A, ENO2, PPP4R3B, EFNA3, LIG4, SGTA, PUM3, WDR43, CORO2A, IL17RA, PISD, ATP8B2, ZNF143, BAP1, NAT10, ABTB2, DCAF13, CCL20, PPP3R1, AKR1B10, BYSL, WDR18
